Gene set: Apramycin
Species: Homo sapiens
Database: Enrichr library LINCS L1000 Chem Pert Consensus Sigs
Set type: genes differentially expressed after treatment with a drug or compound
Resource: https://maayanlab.cloud/sigcom-lincs/#/Download

Up-regulated or higher (246):
A2M, ABCB1, ABI3BP, ABL1, ABLIM1, ACKR1, ACKR3, ACLY, ACTA1, ADAM9, ADAMTS1, ADAMTS3, ADAMTS5, ADH1B, ADIPOQ, AGT, AK4, AKAP7, AKR1B10, AKR1C2, AKR7A2, ANK2, AOX1, ARHGEF40, ARMCX1,
ASPH, ATF3, ATP1B3, ATP2B4, ATP6V1D, BHLHE41, BSG, C1R, C1S, C3, CA12, CADM1, CALB2, CALU, CAV1, CCN3, CCN5, CD200, CD34, CD36, CD59, CD84, CDKN2C, CEP57, CHI3L2,
CIDEA, CILP, CLCA1, CLCA4, CLEC3B, CLIC2, CNOT7, COL15A1, COL6A2, COQ8A, CPA3, CPQ, CSF2RB, CSTF2T, CX3CR1, CXCL12, CXCL5, CYB5A, DAB2, DFFA, DHRS2, DLK1, DPT, DUSP2, EDNRB,
EED, EGFL6, EIF5, EMP2, ENO1, EPB41L2, EPB41L3, FABP4, FABP5, FABP7, FAM117A, FASN, FCER1A, FCGBP, FCMR, FGB, FKBP11, FLG, FNDC3B, FOXN3, FSTL1, GAL, GATA3, GCG, GNA11,
GNAS, GNG11, GPM6B, GRB7, GRIA2, GSTT1, HBS1L, HILPDA, HLA-B, HLA-DQA1, HMG20B, HPGD, HPGDS, HS2ST1, HSP90AA1, HSPB7, HTATIP2, IGF1, IGFBP4, IGFBP6, IL6R, IMPA1, IMPA2, INSM1, IRF4,
ITGA7, ITM2A, ITPKB, KCNE4, KHDRBS3, KLHL41, KRT1, KRT10, KRT2, KRT5, KRT7, LCK, LEFTY1, LGR5, LITAF, LMCD1, LPAR1, LPL, LPXN, MAP7, MCAM, MDFIC, MEOX2, MFAP4, MFAP5,
MMP3, MPHOSPH6, MREG, MRPS16, MS4A1, MSX1, MUC2, NCK1, NDN, NDRG2, NOL3, NRCAM, P2RY14, P4HA1, PBX1, PCDH17, PCOLCE2, PDE4B, PDGFRL, PDK4, PEG10, PGAM1, PKIA, PKIG, PLA2G2A,
PLA2G4C, PLOD2, PLP1, PLPP3, PLSCR4, PLXNC1, PMP2, POU2AF1, PPIF, PPP2R5E, PRUNE2, PSMD2, PTP4A3, PTPRD, PUF60, QKI, RCAN2, REG3A, RTL8C, RTN4, RUBCNL, S100A7, S100A8, S100B, S1PR1,
SCG2, SCG5, SCGB1D2, SCGB2A2, SCRG1, SELENOW, SERPINB5, SERPINI1, SETBP1, SLC26A3, SMAD1, SORBS1, SORBS2, SPARCL1, SPIB, SPINK1, SPON2, SRPX, ST3GAL5, STXBP6, TBX3, TCF4, TCL1A, TENT5A, TFF3,
TFPI2, TGFBR3, TMEM47, TNFAIP6, TNFRSF17, TPPP3, TPSB2, TRAPPC8, TRPS1, TSPAN12, TTC39A, TUBB, TUBB2A, TWF2, TYRP1, UAP1, UBL3, UGT2A3, UGT2B17, ZBTB38, ZIC1

Down-regulated or lower (247):
ARHGEF3, GPRC5A, STEAP3, AUP1, MUC16, L1CAM, SOX9, CITED2, CDH11, ANXA9, COL1A1, PHLDA1, SLC16A5, S100A9, COL10A1, UTRN, IL6ST, FGFR2, SMC1A, TGFB1, DEGS1, S100A12, TYROBP, PDGFC, CYB561,
NFATC3, GSTM3, HECTD4, CANT1, CRYBG1, CELSR1, ANXA3, MET, CYP2C18, FLRT3, MST1, AGR2, MPO, TSPAN1, FOXC1, CNOT4, DPYSL3, KCTD12, LGALS3BP, CCL5, GSTK1, MLLT11, DNAJC15, WNT5A, HIPK1,
DYNLT1, TGM2, MS4A3, CHST15, KLK11, LY6E, TBC1D9, RIPK4, HOXC10, MMP7, CLC, ELANE, BEX1, IL2RG, ADCY1, CTSB, PLAAT4, SULF1, FIS1, MYOF, RNF167, VNN1, GNPTAB, PRPF4, NPY,
CST1, NR3C1, TAGLN, CDK5R1, CDH1, THBS1, PLAGL2, SH3BP4, CHRNA3, ACVR1, AZU1, GAD1, FBP1, AHSP, CP, RNASE2, ANXA10, TNFSF10, KLK6, TGFB2, SIRT3, LYPD1, ABCC1, KCNN4, MSMB,
KIAA0753, RBP1, CBS, PARP12, RBM47, MGP, RGCC, USP6NL, WLS, FSD1, PRB3, FCGR2A, LTBP2, SORL1, CLINT1, ARHGDIB, IGFBP2, S100A4, MEIS1, CSGALNACT1, MICALL2, FOXO4, SLC34A2, ENC1, CD4,
ABCC3, FRMD4B, CFI, FGFR3, MICALL1, XPNPEP1, RAD51C, DHRS3, TMC5, ITGB2, NUP93, SIM2, TRIM22, PKP4, NAV2, MEIS2, STUB1, F5, SVIL, HYOU1, CLIP3, AOC1, CASP8, PF4, SERINC1,
CEACAM6, PRB4, TSC2, SHB, FXYD2, ADD3, PLAT, UBQLN2, WT1, SMAD6, PDIA3, TMEM123, TSPAN8, VPS28, NRGN, C7, ACVR1B, TCN1, HP, IGFBP1, STK17A, PLXNB2, QPRT, BST2, UMOD,
SRGN, DRAM1, ZYX, SC5D, CCN2, TIMM9, TMPRSS4, XK, LYZ, AOPEP, PRG2, CSK, STC1, S100P, FILIP1L, DKK3, AFF1, SULT1A1, AMIGO2, RNASET2, MSLN, SLC6A14, WASF1, SERINC5, CCL2,
CRISP3, DEFA4, GSTP1, CFTR, CST3, MN1, FOXD1, RPS4Y1, DCBLD2, CLIC3, KDM6A, SRRM2, DAPK1, FOSB, IGF2BP3, SYT1, CERK, FBXO21, TLE3, LRRC17, EPX, MAFB, ZNF580, ARPC3, CASP10,
HSPA5, EIF5A, RNASE3, CDH2, LCN2, SERPINA5, SLC12A2, ALDOB, SLC16A1, EFEMP1, IFI30, DLX2, KRT18, KLK10, PAN2, NR2F1, CPS1, ZBED2, TPM2, PIGP, CDC42EP3, ALOX15B
